# Pu pro regulation confidence targets, PMC6391351 (Table1)

Organism: Homo sapiens
Source: Enrichr library Table Mining of CRISPR Studies
Set type: hits from tables of published CRISPR screens

Genes (72):
SOX13 GIMAP1 TNFSF11 EPCAM GBP6 HDAC4 CSRNP1 UTRN BCL2 PITPNC1 CDC25B GIMAP6 MBP LZTFL1 PRF1 ENG SPATA6 SSTR2 GIMAP8 CX3CR1 SLC11A2 TAS1R1 IRAK3 PITPNM2 IL12RB1
NEIL1 PIK3IP1 REPIN1 TOX2 PPM1H SH2D5 CXXC5 RDH10 HDHD5 SELPLG ITK ADORA2A E2F2 ABLIM1 CCND3 TMC8 TECPR1 ADAMTS9 ARSI SPRY1 GBP4 RAB27A HSD11B1 SPIB GIMAP4
HACL2 FHIP1B NIPAL1 WNT5B SLC27A1 SH3BP5 CD28 LMO7 PTPRF SLC12A7 CD247 TRAF3IP2 TSPAN32 SPO11 CLIC5 DGKA TRAT1 CXCR5 JPH2 SSBP2 HID1 TSPAN13

Study: PMC6391351
